# CPC020 VCAP 6H-geldanamycin-10.0

Organism: Homo sapiens
Source: Enrichr library LINCS L1000 Chem Pert
Set type: genes differentially expressed after treatment with a drug or compound
Resource: https://clue.io/

Up-regulated or higher (68):
CENPN, STX1A, BSPRY, STIMATE, IFI44L, IGHM, ZNF586, RITA1, CSF2RA, ZNHIT2, CTR9, CAPRIN1, ATG4B, HFE, C2CD5, EGFR, CHAF1B, DDR2, PRKAG2, AKAP8L, JUN, UBE3B, APEH, CASKIN2, POLG2,
DVL1, KLHL21, CNOT8, RBM15B, COL11A2, COPZ2, RRP8, CENPC, CNOT3, NOP14-AS1, PGRMC1, COQ8A, PHGDH, CORO1A, ANKMY1, CD81, CEP68, NPM1, ARID5A, GRID2, MKNK1, CD55, HSP90B1, AKAP9, MELK,
ZNF783, TMCO1, EML3, FNBP1, HSPH1, RPA2, PKLR, PDE4DIP, DICER1, RTCB, ANKRD12, CXCL5, NREP, ANAPC5, USP6NL, CNGB3, CTBS, CLN3

Down-regulated or lower (10):
- TGFBR2 (transforming growth factor beta receptor 2)
- APOC4 (apolipoprotein C4)
- DAG1 (dystroglycan 1)
- BRCA2 (BRCA2 DNA repair associated)
- C2orf68 (chromosome 2 open reading frame 68)
- LYRM1 (LYR motif containing 1)
- BTN2A2 (butyrophilin subfamily 2 member A2)
- EED (embryonic ectoderm development)
- NR3C1 (nuclear receptor subfamily 3 group C member 1)
- ZSCAN32 (zinc finger and SCAN domain containing 32)
